Gene list: STK38L knockdown 96h HEPG2
Species: Homo sapiens
Database: Enrichr library L1000 Kinase and GPCR Perturbations
Set type: genes differentially expressed after knockdown, knockout, mutation or overexpression of the named gene
Resource: https://clue.io/

Up-regulated or higher (300):
TAOK2, RBM26, GAPDH, PYGO1, OR7A17, ARHGDIG, RPL30, ENSA, RNF14, CPNE7, CSTF1, UBXN1, IFNA6, LOC100130741, CADM4, PSG11, UBE3A, CDX4, MAML1, MAFK, LOC157562, RAE1, TNXB, BCL2L13, SLC25A44,
MINK1, FEM1B, KIF3C, H2AC15, ZIC4, TRIM33, ULK4, MLN, GABRA4, PRO2012, RPLP1, ARSD, HTR1E, H2AC4, RDH8, POM121L2, FAM106A, MC3R, STX16, AGRP, BCL10, UBE2H, KHDC4, MZF1, KDM6B,
S100A5, MTRF1, ADGRB3, SLC25A17, PRAMEF12, LYRM9, H2AC18, DYRK1B, IRGQ, SLC49A3, XCR1, YY2, ITGB5, FAM76A, FSHB, BORCS8, VWA7, RALGAPB, CHRNA10, SCNN1G, URB1, GRIA4, CLCC1, ARFGEF2, RPS10,
LCMT2, GPR75, DET1, N4BP3, ARHGAP26, PRAF2, TRBC2, RPL27, SLC45A2, MRPS14, MED31, KRTAP1-1, CLDN11, RPS24, ELMO2, GDF15, AQP2, FOXD2, EEF1A1, ZNF174, PGPEP1, ZNF614, LINC02249, ZNF419, TPT1,
DRC4, FAM204A, TM2D1, RPS18, SLC38A7, HCCS, PPP2R5B, GNAT1, MIEF1, RPL7A, ATXN3, FASTKD2, PAPPA2, GNB5, USP29, CASR, CAPN5, FBXO22, B3GALT5, LAGE3, FN3K, ZKSCAN5, DMAC2L, NSUN7, RPL32,
NFKB2, NUMB, MEAK7, PRPH2, OTUD4, NXF2, TBX1, ZNF154, DNAJB14, TBX2, DENND4A, KRT37, KMT2D, GCM1, LPAL2, SCAPER, PRKN, ZNF324, RXFP3, CSNK1E, PPP1R3D, PIP5K1A, MOCS3, MAU2, SH3GLB2,
RAB40A, GET1, TTTY2, EPHB2, PPP2CA, IFT54, RPL9, PIAS2, RBFA, KCNJ4, RRAGB, NPY2R, ZNF484, RBMXL2, LOC400084, MAN1A2, LOC730227, KIF25-AS1, RPL37, CDK20, GJC2, ESRRB, S1PR2, SIN3B, PEX11B,
GMEB2, PCDHGA9, RPS12, RERE, WARS2, RPS14, LOC100130331, CAMK2B, SPATA2, MUSK, WRNIP1, HRC, MOB4, TNFRSF4, PAX4, RPS4X, ANKMY1, TAS2R13, PDE7B, NTN3, ANKS1B, CELF1, RPL41, NRSN2, PRKD1,
IL33R, RINT1, SCAND2P, PHF2, HCRTR1, RPLP0, MGC2889, OR2B2, ZBTB7C, COQ6, HOXD9, HCN4, VENTXP1, GPATCH4, CRHR2, SLC25A12, NOL12, H2BC21, SLC13A2, WNT8B, OR6A2, AVP, MYBBP1A, PRX, CNKSR2,
HRH2, ZNF576, CCL2, TNR, TRAPPC10, DLGAP1, PRELID3B, STAM2, PPP6C, RS1, SH2B3, PRDM16, HIC1, CHRND, RRH, NLRP1, AIRIM, ANGEL2, PARP3, GPR137, MMP24, CREM, ADAMTS8, RNASEL, RFX1,
CCDC33, OPN1SW, ZBTB7A, TBPL1, KIF25, KRT38, RPS3A, NPEPL1, BTRC, GPR50, FSCN2, TAF6L, ODAD2, PDX1, ROS1, SENP3, KCNC3, RGS12, PCDHA5, WDR77, KCNA10, ATG2B, TECPR2, KLF12, PTGDR,
H2BC12, BTN2A1, GRK1, RPL23A, DELEC1, KCNH4, THTPA, LARGE1, DHRS12, LOC100507619, HUS1, KCND3, FSTL4, EPS15L1, MARK2, STX12, KCNK15, YIPF4, DCAF13, ZNF79, LFNG, PHAF1, PHKA1, TBR1, SCN4A

Down-regulated or lower (300):
LOC51145, RNF122, ADCY10, BMP10, CCDC57, CEP97, ZW10, RECQL5, USP2, CZIB, HNF1A, TUBB7P, H3C12, UTP14A, KIF24, RPN1, LOC100294145, KCNH1, GTSE1, AKIRIN2-AS1, HFE, SLC19A1, EXTL3, GLP1R, OR12D2,
TIMELESS, JPH3, TGFBR1, SCLY, NCAPH2, HIP1R, BMP8A, GRIK3, STRN, SLC19A4P, NDUFA9, DNAH6, GINS4, UCN, GTF2E2, SLC25A10, EDA, ASIC3, ADCY9, SPON2, JPT2, PPARD, CFAP46, TMF1, FAM182B,
DOC2B, CORT, TOP3A, CYP4F12, PLK4, CCDC144A, PCNA, TRMT9B, TAAR5, ATXN2L, NR6A1, LOC729164, LRRC1, STK38, NF2, PLCH1, SRCAP, ILRUN, MLL4, RBBP9, TADA3, RDH5, LGALS13, MVK, ERC2-IT1,
ARHGAP11A, KLF17P1, TULP2, DYRK1A, SLCO5A1, KDELR2, BPY2, CNNM2, FGF23, RAD51, ANGPT4, THAP3, CEBPB, KIR2DL1, CNTLN, NFRKB, SMARCD1, PRSS53, POLDIP3, ZNF280B, RBMY2FP, SAMD4B, GSDMD, PRDM8, PPIL6,
CBX2, TBC1D22B, GOLGA8G, DOCK5, HS6ST1, PKD1L1-AS1, ITIH4, NOCT, TRAIP, KIR2DL2, RECQL4, MTNR1B, MRTFA, ANXA4, PNPLA2, ATAD5, MTERF4, ASB7, PSMC3IP, PCDHA2, HIRIP3, C22orf46P, ELOA2, TCF20, FOXN1,
GFI1B, SLC68A1, INHBC, HTR1D, MEPE, KAT2A, TMEM214, RNF31, GFM1, TFR2, CHM, ST8SIA2, COL11A2, UGGT1, TCF3, TEDC2, CDC5L, CEP131, BCL7C, KIF1C, C13ORF41, LOC100093698, ZNF480, PAX3, PLEKHA8P1,
PRMT8, CLCN6, DAG1, LILRP2, SH2D3A, RAB3IL1, TCP10L, NUP133, KCNQ2, OSGIN2, RPS6, SLC12A4, BTNL2, CYLC2, BRME1, PCDHA9, CROCCP3, WSCD2, HAUS5, OR1A1, ARHGEF12, APOF, ZNF286A, WWP2, LDHAL6B,
RUSF1, IKBKG, OVOL2, NPY4R, CNTN6, SNRNP200, WNT6, PRMT2, H2AP, GCNT4, WRAP53, DDX28, TEX261, CCAR2, E2F4, CCDC71, SH3PXD2A, POU6F1, SAFB, H3C11, KRT8, BRSK2, NLRX1, LDAH, ZNF133,
SOCS7, NEU3, TRGV5, PCYT1B, H2BC15, KANK1, CCHCR1, INTS15, RRBP1, GML, KSR1, CENPO, CYP2A7P1, QTGAL, MS4A2, GCKR, PDE6G, EXOC6B, MUTYH, DDR1-DT, HOXC13, RASSF8, EPO, KCNIP2, NFX1,
TPR, C11orf16, DAPK2, C10orf95, PLEKHM2, RAB11FIP3, TRD, SGF29, LAS1L, STIM1, PLD2, EPHA1, ABCD4, ASIC4, KAT8, IBSP, OTOR, KRT83, MAPK4, C6orf47, NOP56, KDM8, PACS1, EFNA2, IFT38,
ADARB1, GP6, RASSF7, ZNF76, MAST1, OR11A1, RUNX2, HNRNPA3, TMEM106C, SNRPB2, ANXA2, TLN2, LCAT, BUB1, NAGLU, PTPRJ, CAT, PGP, ZNF343, NPHP1, SCRG1, NUDT7, EIF3A, HDLBP, PLD1,
H2BC13, RNF40, POU3F4, TOE1, FAAP100, IFNA14, HNRNPA1, SHMT1, SIGLEC8, H3C7, BRD7P3, PCDHGB5, HDAC6, IGHG1, GJA8, SARDH, KIAA0586, CFAP410, GRIK5, TMEM8B, FUBP1, PACC1, MAST2, PCDHGA11, MPL
